Organism: Homo sapiens
Source: Enrichr library RummaGEO DrugPerturbations 2025
Set type: genes differentially expressed after treatment with a drug or compound
Resource: https://rummageo.com/

Up-regulated or higher (557):
EDEM3, PHLDA2, INPP4B, RYR2, DCAF5, BDNF, SYDE2, LRRTM3, S100PBP, NRIP1, CENATAC, C4orf46, MRTFA, NRP1, GBA2, PHF8, SDE2, NCR3LG1, PPME1, CPNE8, CPE, FHOD1, MLLT11, DNAJC3, ARID4B,
GRHL2, ZKSCAN8, ADAMTSL1, TNNI2, CCNE1, KRT81, GUCY1A2, MMP14, BPI, ZNF774, LCTL, SPARC, SACM1L, COL10A1, PLAC8, DBF4B, ZNF211, WDR47, CDC50A, SCYL2, GAS2, QPCT, PLS3, IVNS1ABP, AHR,
TRIM52, SUPT7L, MYBL1, ZNF561, UTP23, UBR3, ANKRD10, ZNF654, DENND5A, SLC44A1, MYO5B, CD59, EFCAB5, STAG3, TOPORS, PAX8, CTSL, HAPLN1, FREM2, ADAM9, PRDX5, IGF2, AFTPH, SLC6A15, JRKL,
SATB2, IER3, CFAP36, ABCA10, HSPH1, RGPD1, NBPF20, NAP1L4, CRPPA, PRSS23, LMAN1, EDEM1, DSEL, TTR, ITGB7, COG3, IGSF3, PTGER3, CYBRD1, FRK, COL1A2, CGN, NR5A2, PCDH15, APLP2,
GOLGA8B, KDM7A, DNAJC22, SLC30A6, RAP2C, LAMB3, SLC35F2, DIAPH3, MSRB3, CYBB, DCTN3, PDE3A, ORMDL1, KLHL2, CDK6, PNPLA3, RIC1, FANCL, SLC30A7, MEIS3, CBL, CORO1C, TMEM150A, MYL12A, KLRC4,
PRDM1, MECOM, CGAS, ZNF280C, PKM, ATP23, ZCCHC7, NRG3, RFX3, TRIB2, BCHE, DNAJC10, SUCO, CARS1, PTGER4, F2RL2, SPTBN1, GFPT1, IRGQ, KRT86, ZC3H13, EPB41L2, MARCHF7, ALG10B, SATB1,
CTNNA3, MRS2, FGF5, CEP85L, EFHC1, PGM1, TSLIG2, NOMO3, ATP2A1, NFX1, CDCP1, STBD1, VEPH1, RSRP1, LAMB4, GULP1, RANBP6, HHLA1, S100A10, UHRF2, UST, HMGN4, CLDN16, FBXO27, TAF2,
YWHAZ, ELOF1, RUNX2, SZT2, FAM171B, RNASEH1, POLR2A, CYP27B1, AJUBA, SOSTDC1, COL7A1, DLX2, ITGAV, AADAT, GRK3, DNASE1, TUBA1A, JAM2, OGT, SNAPC3, DNAJB4, NFKB1, PLEKHB2, CBX5, PHGDH,
NEMP1, AP1S2, NOTCH4, GALNT15, CCDC134, TPD52L1, NAPG, MBNL2, WASHC4, LHX1, TMED5, CEP152, CEACAM19, ST18, RASAL2, COL6A3, XIRP2, USP38, GNG2, BTN2A1, C12orf56, SUPT20H, TENM3, CAPN3, ADGRL3,
ALPP, CFAP95, RSBN1, LPAR4, GJA5, ZNF195, C8orf34, COL24A1, NPIPB12, COL16A1, ITPRID2, TPM2, PROCA1, MARCKS, EEF1AKMT3, TPM4, DDX60L, SCN1A, SCN7A, MOB3B, KLHL4, ZNF436, HDDC2, TMEM158, SLC26A6,
CAMK4, TENM2, PPP1R1C, MEIS2, GATA3, LAPTM5, CRYBG1, HMBOX1, USP45, ADGRL2, CD200, PDGFRB, GCNT2, KLRC4-KLRK1, DPY19L1, NT5DC1, TMX3, ADORA2A, SERTAD2, FLNA, DNHD1, LRRK1, HAUS6, FNDC3A, MAP3K7,
GABRP, GOPC, MIA, MTMR9, CDC37L1, SHROOM3, GZF1, SLC38A1, ZNF804A, NPIPB3, ADAMTS3, CACNA2D1, CCDC27, VMP1, FRMD4B, CILK1, PKP4, F2RL1, TNNC1, SPRR2D, HIF1A, ZNF664, MSANTD2, IRAK4, RCSD1,
PIAS1, ZBTB41, SCN9A, ELAVL2, THAP10, SNAI2, LIG4, NEDD4L, OSTM1, LCORL, MSMO1, RSPRY1, GCGR, PIEZO2, GEN1, PGM2, CREBZF, MICAL1, PON2, MRPS6, TADA3, GLS2, ATP2B4, WNK4, PAPPA2,
KHDC4, GASK1B, PDK4, RSPH3, FANCF, WDR20, SBSN, BOC, PLEKHA5, TCN1, HIVEP2, IQGAP1, SLX4IP, CSTF3, RRM1, VCAN, LTBP3, CAMK2N1, SAXO1, SPECC1, MFAP3L, TOP3A, UBAP1L, ARHGDIB, BTBD10,
BTN3A2, TRABD2A, KIAA1549L, ACSL4, ALG11, NPIPB7, NES, CD81, IRS2, SNCG, HSD17B12, SLC2A3, CCDC169-SOHLH2, HRNR, SYTL3, TGFB2, TTC21B, ARL6IP6, NDUFAF7, MAP1LC3B, NEMP2, PTPRC, CXADR, DGKE, ZKSCAN2,
TRMT1L, BTN2A2, GPR63, DCAF12, SHOC1, KCTD9, TANK, RAP1GDS1, NUP98, S100A11, MRPS25, AKIRIN2, NECTIN3, MFSD2A, AIRIM, CSF1, THAP6, CCNT2, OGFRL1, TGOLN2, ANXA10, HLX, TAF11L11, SKAP2, AMMECR1,
PRKD3, SOAT1, WWC2, AHCYL1, RUNX1, ASB4, ZNF322, UTRN, RBM4, IL17RB, DCLK2, HEXIM2, LDB2, TBX18, RCBTB2, ACTL8, CLTA, EPHA7, AMOT, NCAM1, HUWE1, ZNF814, PLEKHA3, VRK2, AK3,
SPINT2, MSR1, DCDC2, ATP2B1, CLIC4, MLLT3, RBM12B, CCNT1, FSCN1, TBC1D4, ADAMTS4, CRYZL2P-SEC16B, STOML2, TEX48, CLIP4, POLR1F, CFLAR, ERCC6, NDFIP2, OPHN1, SLC35D1, MYL12B, SEPTIN11, OLA1, VXN,
PMAIP1, TAF13, NPBWR1, DDIAS, SHOX2, CDC14A, ZNF550, RNF128, GOLGA4, CD55, KLK6, SCAF4, PDGFC, SMU1, CEBPB, EXTL1, RELB, GFOD1, PUS7L, H1-2, DRD2, SMTN, NUCB2, TNFSF8, LENG8,
ANTXR2, SSBP2, GJA1, AMPD2, COL15A1, SLC9C1, PRICKLE1, KLRC2, STK26, UQCC1, NHLRC3, AGTR1, ITGB6, ERBB4, IRX5, FBXO10, KIAA1755, PTPN14, DCP1A, TNFSF4, KCTD13, CARS2, GGT7, ZDHHC2, ARHGEF2,
MTNAP1, SHH, APTX, MOSPD1, STS, SFRP1, GPATCH2L, TJAP1, AKAP8L, CHMP5, AOC2, PXDNL, GLDC, IKZF2, SNX16, MRPL39, PLCXD2, APOBEC3G, MKLN1, VCPIP1, RTL3, B4GALT1, PDE4DIP, PLSCR1, MRM1,
ARF4, CDIN1, LAMA4, ZKSCAN1, ZRANB2, ZNF672, NUFIP2, PPIG, KIAA1217, DYRK3, NPC1, SERPINB2, HTR7, TWSG1, CIBAR1, POU5F1B, CMKLR2, PPP1R9A, ZNF365, KDM2A, RNF217, RAC2, PDP2, UBE2U, KLK5,
ACSBG1, CADPS2, TTC39C, PRDM2, C2orf42, NBPF10, FRS2

Down-regulated or lower (1309):
BAIAP2, SSU72, KIAA0586, EPHB4, KDELR2, ATP11B, OXA1L, UBA1, NCS1, GLIS3, BLVRB, BAD, EDF1, ZNF823, CDK7, DTWD2, ACAP2, SPATA6, EEF2, SURF4, ZNF681, DCTN4, CCDC97, CALR, TWF2,
NKD2, SORBS2, H2AX, EGFR, GLO1, PLPP3, HCN2, FASTKD4, CACNG4, SHANK3, OTUD5, PLAU, MICOS10-NBL1, D2HGDH, CSTF2T, MAP3K13, RPL15, PPIL1, PRXL2B, BUD13, CAMK1D, PTX3, FBRSL1, LIMD2, ECHS1,
CBR3, ZNF607, ZDHHC8, ZNF37A, JUP, EEF1AKMT2, NADK2, KIAA1191, NHEJ1, DNPEP, NDUFB11, ZNF253, ULBP3, DNAAF5, ZDHHC14, SNX2, ABLIM3, ENTPD6, ECT2, MICAL3, TCEAL8, EFNA5, SLK, THAP4, AGPAT3,
CASP4, PI4K2B, TUBB3, RPL12, POLE2, COL6A1, NANS, SEMA6B, ING5, ADNP, ZNF25, MED22, SACK1H, HMGCS1, EXOC3, SH3GLB2, ZFPM1, RPS11, RAB40C, TFAM, CCDC71L, CNBP, WDR37, MPLKIP, KIF26A,
EEF1B2, SFXN4, SUMF2, LZTS2, POLE3, PTGES, RNF144A, FBXW5, PDLIM1, ABLIM1, HNRNPA0, STAT3, ANKHD1, ZNF433, SH3BGRL3, LRFN1, DGCR6L, C9orf40, SLC66A2, FAIM, MRPL47, UBE2C, RNF187, CLCN7, FPGS,
SLC35G1, MOGAT1, FITM2, TCF7L2, PYGB, CORO2B, PFKL, ATF4, STEAP3, FAM20C, DBNDD1, RANGAP1, EML1, TNFRSF6B, MARCHF5, BTN3A3, ZNF470, L2HGDH, SCAMP4, TPRN, ZBED3, ZNF44, MAPK8IP2, ATP5F1D, TMEM109,
PCYT1A, PODXL2, HSPA12A, WDR13, PCDH1, SLC25A1, SERP1, NOXA1, CUTC, ANKRD33B, CABLES2, RBM38, EEF1A2, PM20D2, KTN1, NUDCD3, DAG1, CD9, PCBP1, EBF3, KRT8, SCRIB, PRKAR2B, ACTR1A, HOXA13,
CCDC91, CLIP2, UBE2D2, TNK2, CHAF1B, RNASE12, RPL10A, TMEM179, SAMD10, QSOX2, PFKP, GMPS, PIK3R1, ABCF3, AGTPBP1, GNPNAT1, FZD8, RNASE1, MSX2, CHMP4B, GCLM, SYP, MYBL2, PYGL, GALNT6,
ARF6, GGCT, MALSU1, EHBP1L1, PDLIM5, RMND5B, H2AZ2, ACSF3, BRF1, SEL1L3, ATP6V1D, OSBPL10, AP2M1, FAAP100, LGR4, SLC48A1, TMEM209, LMTK1, ZSCAN18, LRRC8A, FAM177A1, MCUB, PLEKHG5, ALX4, YME1L1,
SECTM1, SH3KBP1, NEK6, TOR1A, KCNQ2, GSC, GOLGA8N, PAIP1, UBE2E3, JAG2, RASL10B, FNBP1, GTF2I, RAD23B, REXO4, AP5B1, MBNL1, UBTD1, KCNK5, PARD3, MARCKSL1, RETREG2, DDR1, DNM1L, DHX36,
PRRC2B, XRCC3, SRI, TSPAN1, ZC3H3, DNAAF2, HACD3, WIPI2, DCK, MTHFD1, JADE2, G3BP1, ZNF33B, LRRC14, KLHDC3, ERGIC1, CLCN5, GPC1, CTBP2, FGF13, KCNJ12, SLC31A1, TIMM23, ASPH, CHCHD1,
WDR55, AGPAT2, DHRSX, DGLUCY, TIMP1, SMC3, PRPS2, CAMKK2, HINT1, MRPL34, GHITM, TBC1D13, NMD3, ZNF441, WASHC2C, SNRPA, SCGB1D1, KCNMB4, PPP3CA, LBX1, CECR2, RNPEPL1, ASB9, SNAPC4, KIAA0930,
PPDPF, FAM171A1, CORO2A, NHERF1, GPRIN1, ATP6AP2, PRRX2, ZNF354A, USP20, CHLSN, DOCK11, PRKCZ, TUBB4B, KCNQ4, DVL3, TOPBP1, ZDHHC18, VPS26B, POP7, TUBGCP5, COL13A1, SELENOT, ADGRL1, FKBP3, ATPAF1,
ANAPC2, SEC16A, KDM3B, PALS1, NOP53, GOLGA2, DKK1, ARFRP1, GFM1, FBXO4, SCMH1, IFITM3, ALG3, RPS3, DENND5B, VAV2, CENPP, RAPGEF1, MAZ, POMT1, B4GALT7, SOX13, MAVS, PNMA6A, PET117,
MPV17L, TRIP13, MFN1, SNX8, UROS, RPS25, SH3D19, MRPS17, CPT1A, DPY30, YDJC, GDI2, HS6ST1, SAC3D1, FAM171A2, MREG, MXRA7, PSPH, CHCHD10, ZNF66, MED12, DBNDD2, CLMN, RPL3, HMCES,
BRD9, FXR1, CCNB1IP1, NR3C1, GOLPH3, ANAPC13, RHOBTB2, PTPN3, LZTS1, PPIF, UBE2V1, SAV1, ZNF329, SEPHS1, BMERB1, TMBIM1, PRICKLE3, ITGA6, MACROH2A2, SIAH2, TTYH2, SYNM, ARHGEF10L, SKP1, SUN1,
TOR4A, EHMT1, NUBP2, NELFCD, TPRG1L, CTSH, PWWP2B, ZNF808, ANAPC5, VIM, TIGD5, NUDT8, CELSR2, ENTREP3, PEAR1, PTPRA, EPHA10, SRRD, GNAS, QTMAN, TMED7, HSDL2, DSPP, FBXW11, PPP2R5E,
GNA12, RIOX2, CPPED1, MRPS34, NUAK1, SLC35D2, ZNF511, RXRA, MARCHF8, ZFP28, NUP205, HPS3, PKD1, IFITM2, FLYWCH2, ABCA5, NME4, TTLL1, SH3RF3, YEATS4, PMPCA, FBXO33, MRPS27, RPL37, HTR6,
GNAZ, FAM53B, LAMTOR2, NPPC, ZFTRAF1, SYNGR2, ZNF488, RNF157, ANXA1, ARSK, ZNF703, ZNF512B, TUBB, PARP2, BAX, PQBP1, COPG2, SCG2, ZNF28, CBX3, ZNF138, CCM2L, LMX1B, DAD1, EN1,
NDUFB4, STMN3, FOXRED2, BRSK2, RPL23A, RPL18A, HIP1, RNF7, RABL6, HIVEP1, EPHX4, RPS19, SCOC, PORCN, RTL6, DENND10, MYOF, GPKOW, CTBP1, HMGA1, TCF21, NDUFB5, PTPRN2, SRSF8, JRK,
CASK, ITGA3, UCK1, ARMCX2, ZNF22, TFDP2, TOMM7, SOAT1, MCCC1, SELENON, HRNR, TIMP2, COL26A1, ARB2A, CCNB1, CBFA2T3, AP1M1, CHTOP, TPD52L2, PIAS3, GOLGA8H, TC2N, ATP1B1, ZNF841, NELFB,
ANXA11, FANCC, WWP2, PWWP3A, HACD2, UBQLN1, LPCAT1, ATP6V0E1, PFN2, MKI67, GPM6B, MAD1L1, TBC1D14, SPTLC1, POLDIP3, IER5L, SLC35A4, FBXO6, TNFRSF1B, FEZ2, SC5D, SLC27A4, ZNF558, CTSA, SP140L,
SLC2A4RG, KRT18, NT5C2, SFXN5, GPRC5A, VPS26A, GAK, LYRM7, PDCD11, VPS4A, MRPL13, THEM6, APLN, ZNF440, SLC35B2, SLC19A1, ZNF85, NUDCD2, PIK3CB, TBC1D9B, RIN1, PDCD10, KIFBP, RCC1L, CAMSAP3,
GRIP2, ARMH3, GRAMD4, COX20, SSR3, NIBAN2, ERI1, MLLT1, GPSM1, GTF3C4, MAFB, TNFAIP8, SUB1, ANKRD9, MRPL4, PHB2, ENTPD5, GRK6, ACR, POLR2J, SREBF1, ANO1, BOK, CDX2, HMGCR,
RBBP7, CAVIN1, TSPAN9, TANK, RSPO4, ABITRAM, RUBCN, DNAJC7, PTTG1, B4GALT2, MLKL, KLF16, NIPSNAP2, TCFL5, NAXE, CCNG1, MVB12B, DENND1B, PPFIBP2, PEX10, STK25, TBC1D16, TCEAL1, ETFB, TMEM65,
PRKCI, INTS5, COPS9, SMG6, ENDOD1, UBAC1, ZNF136, ZER1, PARVA, GBE1, LIMK1, RNF130, NTSR1, ARHGEF26, WDR5, MGAT5, EIF2AK1, PPP2R3B, MATK, NADK, WNK2, MAN1B1, ZNF559, ABR, NDUFB8,
HELZ2, OXR1, ISCA2, GMEB2, RPS21, NF2, ANKRD18B, TUB, GMFB, EVI5L, ZNF93, MMP15, COX7C, RPL35, ZNF879, SERPINH1, PTPN20, DHX32, PPP2R5D, RFC4, OAF, DENND1A, RPL26L1, TEAD2, VOPP1,
CD40, TYSND1, ALDH18A1, PRKX, PDZK1IP1, NHERF2, CTSZ, PPP1R2, PSME1, RPS29, CEP55, ALDH7A1, KIFC3, WWTR1, SPNS1, DCUN1D1, SRD5A3, TANGO6, ZNF816, ARAF, WWP1, ZFAND4, C5orf22, CHDH, SPRY4,
OBSL1, MCMBP, HAGHL, VCL, SH3PXD2A, THRA, BEGAIN, MANBAL, OSMR, BACE2, ZNF639, NHSL3, GK, TNIP1, RGS16, RPUSD1, CAMK2N2, AASS, PSMD7, CD44, CMBL, SHC2, FBXO25, PACS2, PEDS1,
TMEM250, L1CAM, GTPBP6, MALL, PODXL, POC1A, EXOC6, ATG4B, COBL, GNB5, RPL13A, HTRA1, CALM3, DNAJB12, SNAP47, GALNT10, YWHAB, EXT1, GSK3B, NUCKS1, CXorf38, PLCE1, NAV1, THOC3, CTDSP1,
MPST, PFDN1, NCBP2AS2, SENP2, IL4R, MRAS, NMI, MRGBP, ZMIZ1, KDM4B, MAGEH1, LRSAM1, MGAT4B, IGF2BP2, NCAPH, GIT1, PTP4A3, CDT1, MYCBP2, TBC1D25, ARHGEF16, ENG, PCGF6, MRPL41, UIMC1,
TADA1, ZCCHC24, PCNA, FTSJ1, RASSF3, FOXO1, INTS1, PTGES2, CAMLG, DCBLD2, TTYH3, CDKN3, PCGF5, RPL7A, TLCD5, UCKL1, PIGX, AFG3L2, PRRC2A, ANXA6, MRPS2, DNAJC5, P2RY6, KIF11, CTNNA1,
PPIL2, SYTL2, DPH7, ALG12, TP53I11, POTEF, TCF7, SLC25A6, CASKIN2, RIC8A, SSNA1, MTMR12, ZNF669, MRRF, MAML1, SDHAF3, SQSTM1, HNMT, SUPT16H, TACR1, LPCAT3, PTPRJ, SIRPA, RPL36, MAGEF1,
GSPT2, DNAJC6, ANP32B, RGS3, NDUFS4, TECPR1, NSMCE4A, PRXL2A, ZNF761, SKA1, APEX1, PSTPIP2, FAM131A, PLP2, PSMA6, CPOX, IDH2, KCNH8, RPS10, SLC41A3, ZNF197, RPS24, GNA11, FXN, PAQR4,
CMIP, FRAT2, GNG7, ACSL1, PABPN1, CIZ1, UBAP2L, EIF2B5, HSD17B4, MLLT10, HINT3, LZTS3, COPG1, RPL35A, DPYSL5, TBL2, RPS13, ATG9A, KIAA1671, TAFA5, GTF3C5, KHDRBS3, LINGO1, MLXIP, ADAP1,
APBA2, ZNF287, RALGDS, FTCDNL1, RPS23, CDK9, CHURC1, FNDC10, ETV5, SPOUT1, LY6E, STYX, RSRC1, CUEDC2, ATP5F1C, FBH1, RPS4X, CLSTN1, ACADSB, EIF4G1, POLR2H, GAPDH, FGD4, ARL2, TRIM59,
ZNF700, PCYT2, SEPTIN8, PLCG1, NALF2, PPP6C, PDZD4, RTEL1, ETNK2, DBN1, SORT1, NDRG2, MAPKAP1, GRIPAP1, EXOC4, LRRC8E, SEPTIN9, WASHC2A, AP2A1, ANKRD44, HEBP1, PHC2, PALM, SLC6A12, PDHA1,
CAPN2, FOXM1, HYI, HLTF, NR2F1, CCNY, XDH, NCBP2, PRDM16, AHNAK2, PRKCA, CDK16, MED14, ZFP36, RPL22L1, FLOT2, RNF166, ZNF845, METTL26, ST6GALNAC6, CD68, SDHA, MID1IP1, DLG5, FGF1,
CARD19, ARHGAP21, PKN3, RHOF, RFC2, TAF9, RIN3, CRISPLD2, GSTO1, CCDC22, CBX7, TUBB4A, PPARG, KGD4, CALM1, PRDX2, GSN, SNX21, CUL2, AKR1C1, ARL2BP, SAPCD2, UQCRQ, IQCE, KIRREL1,
TFG, PIAS4, NDUFA8, RACK1, EIF2A, MAGED1, EGFL7, RNF20, RPL29, PCBD1, TENT5A, TGFBI, SERPINE2, AGAP3, RPL31, CHMP6, AFAP1L1, PPP3CB, ABHD10, AK4, NSA2, TUBGCP2, PSMB5, BCL7B, FAXC,
LRRC20, DNLZ, WWC1, MAP4K5, SNX10, HDGFL2, FOXK1, TIMM17B, UNC5A, COQ3, BAIAP2L1, ZNF347, MFF, ARL6IP5, PPP1R26, UBASH3B, USP6NL, MRPL36, PTPRZ1, DIS3L2, DMTN, DUSP3, PPIC, RPS8, CALB2,
PRPF19, RAB11FIP3, BRD3, ZNF799, LIX1L, RPL19, PRDX4, FARP1, DIMT1, CCDC6, EPS8L2, SLC16A2, SLC9A3, STUB1, IGSF9B, SHANK2, EPHB2, ZNF429, FRMD8, DYNLRB1, MAPK1IP1L, DGKD, ZNF618, CNKSR3, PDE1A,
ZNF772, GPD1L, DENND3, DMAC2L, PYCR3, LONRF3, ENTPD1, MPP2, BLOC1S2, ZMAT2, GNPDA1, CD47, HCCS, LTBR, AP1S3, NUBPL, CAPN15, MIMS2, POLR3H, TBC1D2, MYH14, ERP44, PKN2, LRP3, PERP,
LRRC3, RBM12, CSE1L, SNORC, CDC23, AIMP2, RGS10, VAPB, TBCCD1, SCRN1, ZFP64, ARPC1A, FHIP2B, EIF2S3, PRIMA1, MSH3, RNF14, SPIDR, SH3BP4, ARHGAP11A, TRMT10C, RSL24D1, ZMYND8, PIGQ, ADCK2,
CD276, AFAP1, VTI1B, LSM12, TMEM97, DNAJC19, FOXQ1, SNAP29, OSBPL2, C19orf33, MYO18A, ZNF875, MRPS10, DSTN, NUDT5, SNN, PARL, HOXB9, RBM3, ACTRT3, HOXB8, PRXL2C, ALKBH3, URM1, COLGALT2,
EIF4EBP2, ZNF350, SHC3, SRGN, AK1, UXT, PTPN12, ZNF443, PLXND1, HAUS4, ARHGAP12, USP13, MRPS16, MRPS26, MRPS22, CDH12, RPL23, SUCLG2, BLVRA, NACC2, ASPNAT, NCOA5, TMEM168, RPS9, GID8,
CPSF4, LSG1, ATE1, ZNF680, PITX1, TAB1, TIAM1, SLC16A14, TSPAN33, CAMK2G, RTF2, METAP2, XXYLT1, AP3S1, GRID1, DIP2C, NRM, SEC62, ENTR1, INF2, MOCS2, ITM2C, BDH1, GALC, SZRD1,
DEPDC1B, POM121C, ADD1, TMEM203, NUP210, GAS1, ARMCX6, NCK2, GM2A, SHTN1, MRPL30, IFT22, H6PD, SH3TC2, TSPAN15, STAU1, HPCAL1, SRPRB, ATN1, PRKAR1B, MAPK9, JPT2, TAF7, DGCR2, DUSP7,
COTL1, DHFR, TNS3, PRR7, CWF19L1, EEFSEC, MTSS2, DPP7, SMOX, TACC2, SEMA4D, NDFIP1, AP2S1, TSPAN14, SNX6, NCOR2, CTNNBIP1, BRAT1, ACACB, DHRS4L2, BMPR1A, CFAP263, STC1, MAF1, TFE3,
INPP5A, RBM43, DTYMK, BTF3L4, RAB40B, WSCD1, PAXX, DIRAS1, RPL27A, PLXNA1, SHMT1, SF3A2, LIFR, ATP1B3, ATP9A, COMMD2, CRAT, DIAPH1, ARRDC1, EMC10, PKIG, HNRNPR, SCARA3, RSU1, PHPT1,
MVP, SUV39H1, LMNB1, DOLPP1, SLC12A7, CPTP, TMED9, LAMA5, FARS2, USP9X, PUF60, STK11, GET4, ZNF367, SPTSSA, WDR45, STRBP, NONO, ARHGAP29, COLGALT1, ABL1, RGS19, TBX2, NTHL1, MAGED4B,
PRPF6, APP, CD99, PTPRF, WDFY1, CCDC50, ZNF878, DHTKD1, ZNF765, SMURF1, DYNC2I2, FBXL16, NAMPT, RAB33B, PCDHGC3, SKI, PPIA, PEG10, VKORC1L1, BOD1, PROSER2, PRAG1, CLPTM1L, KPNA4, DVL1,
ZDHHC16, ST6GALNAC4, KRT80, EAPP, WWC3, SOX8, LPP, NDUFA2, SMC4

Gene set: GSE148200 1 V 2 GEMCITABINE HUMAN
Study: GSE148200
